Gene set: CPC007 VCAP 6H-vorinostat-10.0
Species: Homo sapiens
Database: Enrichr library LINCS L1000 Chem Pert
Set type: genes differentially expressed after treatment with a drug or compound
Resource: https://clue.io/

Up-regulated or higher (205):
PLS1, GNAQ, PPIL2, COL1A1, EPB41L1, C1QA, GNAI3, KCNF1, CCDC59, GREB1, ANKRA2, ITGA8, ETAA1, ARL4C, DNASE1L3, ACADL, TEDC2, COPZ2, CASQ2, C6orf120, ASIC2, TLL2, ALDH7A1, GDF11, RADX,
RPS6KA1, RAB3GAP2, KIF15, P4HTM, TMEM223, GABRA6, ALAS1, ZNF862, NPTN, TMEM97, AKR1C3, GOLGA1, ANK3, CEP85, ARHGAP22, CAPN11, AKR1C2, ALMS1, ELK1, XK, IL1R1, EPOR, PTPRC, ANXA2, EN1,
MIA2, DPM2, GHR, BPI, CCR3, AOX1, CRISP1, CRH, CEP170, ACKR4, CADM4, NPM1, ARIH1, KLHL11, CTNNA1, PPIG, TCP10L3, ADCYAP1, ARHGEF18, ARHGAP28, PWP1, FOXC2, ZNF586, AP1S1, ENSA,
ADCK2, ABCA5, NOTCH1, H2AX, PACC1, CUL4B, ATP6V0A2, ARID1A, GRK6, PATJ, C11orf71, NPM3, CD44, C2CD3, NFIB, GRTP1, PTPN21, AP1G2, SPAG7, MARF1, DCLK1, ARHGAP35, ERV3-2, MFF, ANO10,
CXCL5, IPO7, DYNC1LI1, C9orf40, DKC1, BEST2, CYP2D6, ALAD, C10orf95, PRCP, CBFA2T2, TEX41, DPT, POGLUT2, LAMA3, C6orf62, CEP72, KIR3DL1, EI24, CA5BP1, DHRS12, CXCL3, DDX52, ITGB4, COCH,
DMTN, AMDHD2, CDO1, DNAH6, ADAMTS7, PPP6R1, ATAD2, ATXN2L, ASCC3, DTX2, LAP3, GFPT2, NPTX1, FCGR2C, NPAS2, DST, C1QB, CDKN1C, PRKCD, H2AC11, EPS8L1, CFH, CCDC144A, COPS8, CHRDL1,
CALCRL, ABCA6, COQ8A, CEP350, CCT8, TMEM106C, USF2, CD1B, ANGPTL2, CACNA1D, E2F3, GNAS, CA12, GPX1, APIP, LOC220594, NRG1, MRM1, EPHA3, RASA1, PLPBP, SYTL2, GADD45A, CPNE6, AURKA,
CCR1, PTPRF, APLNR, CEP68, CAPN9, DUSP1, STUM, ZNF787, ARSD, FAM174C, ZNF91, CLU, CCNA1, MAPKAPK5, RIPOR1, CCR9, ARHGAP29, APOE, ADH5, DRD1, COL18A1, DICER1, ARHGAP33, ANK1, COPS7B,
JMJD7, LAMA1, APBA1, TJP1, DCHS2

Down-regulated or lower (183):
AASDHPPT, ACHE, ACSBG1, ACSL5, ACTR2, ACTR5, ACVR1, ADRA1A, AGER, AKT1, ALX3, ALX4, ANXA2P3, APBB2, APOBEC1, APOBEC3G, ARAP2, ARID4B, ARL3, ARMH3, ASGR1, ASPN, ATG9A, ATP2A3, ATP5PO,
ATRX, AUH, AUP1, AURKA, B3GALT1, BABAM2, BAZ2A, BBIP1, BCLAF1, BECN1, BIN1, BMP4, BPHL, BUB1, C1QBP, C2CD2, CACNA1G, CADM4, CAMK2G, CASP3, CASP6, CCDC88A, CCHCR1, CCL17, CCNH,
CCNT2, CD84, CDV3, CENPM, CEP43, CHD3, CHRNA4, CISD1, CLCA1, CLCNKB, CLIC3, CNTN2, COA1, COMMD9, CR2, CREB3L1, CROCC, CSPG5, CTNND1, CYFIP2, CYP1A1, CYP2A7P1, DAXX, DBI, DBP,
DCAF7, DCLK2, DDX3X, DDX46, DEGS1, DFFA, DIMT1, DKK3, DKK4, DMAC2L, DSP, DUSP7, EED, EFCAB14, EHD1, EIF3G, ELAVL1, ELK4, EMILIN2, EPHB1, EPO, ERAP2, ERG28, ESS2, EXOC3,
FERMT2, FGFR2, FHL1, FKBP11, FN1, GABPA, GAL, GAPDH, GBX1, GLRX, GPR137, GPR161, GZMB, H3C8, HCK, HILPDA, HLA-DMA, HMG20A, HMG20B, HNRNPH3, HOMER3, HRH3, HSF4, IFNA2, IHH,
IL1A, IL6, ILRUN, INF2, ING1, JMJD6, KARS1, KCNJ13, KCNJ14, KNG1, KRT4, LINC01565, LOXL1, LPGAT1, LSR, LYRM1, MAPKAPK2, METRN, MNAT1, MOG, MYCBP, MYL9, MYO1F, NIPSNAP1, NOSIP,
NUP133, NUP210, NUP93, NUS1P3, OXCT1, P2RY13, PAFAH1B1, PDE4DIP, PIGB, PIGK, PMM2, PRR15L, PTPRK, QTMAN, RBM48, RBM6, RECK, REEP5, RFX5, SEC61A2, SHB, SNTB2, SPTAN1, STAT5B, STC1,
TRAPPC6A, TRMT5, TSR3, TUBB6, UBE2L6, UBE3C, USP14, VPS72
